Organism: Mus musculus
Source: Enrichr library HDSigDB Mouse 2021
Set type: gene signatures collected for Huntington's disease research
Resource: https://www.hdinhd.org/

Genes (979):
Cask Hirip3 Mchr1 Arid3b Tiam2 Gnb1l Ddx49 Chga Ier5l Sort1 Pars2 Nit2 Ccr6 Wnt7a Jph4 Scube3 Pde7b Lin7b Tmem267 Baalc Eif2d Ccdc85b Ryr3 Trmt61a Pitpnb
Fn3k Ttc19 Stxbp6 Rem2 Isyna1 Rbms1 Ppp1r16b Fst Kcnk1 Dok3 Hrk Gmpr Myo3b Iqgap2 Zhx1 Srpk1 Ripor1 Nrn1l Usp5 Eif3b Jph3 Marchf4 Tmod1 Tlcd1 H2bc15
Gpr83 Plekhg5 Dmkn Ubap2 Gdpd5 Phex Lypd1 Srxn1 Smpd3 Bnipl Trim54 Brsk1 Shank3 Ogfrl1 Plekhg4 Zbtb18 Igfbp6 Adora1 G3bp2 Diras2 Ass1 Syt9 Epha7 Per1 Insyn1
Mybl2 Aebp2 Fibcd1 Socs2 Deptor Mmp16 Tyro3 Plch2 Abi2 Shisa2 Cdpf1 Ntrk3 Ankrd35 Socs7 Glyctk Palm Dlg2 Ppm1f Tnfrsf25 Cap1 Yaf2 Rilpl1 Camk2a Camk2b Hdgfl2
Fbrsl1 Il17rc Zbtb17 Grm1 Sohlh1 Fgfr1op2 Mslnl Lrrk2 Dnai4 Cldn5 Arrdc4 Ank3 Plppr1 Vps33a Katnb1 Kcnb1 Zbtb8a Golt1a Inka2 Hs3st3a1 Sstr5 Gamt Bmp1 Wdr33 Mbtps1
Cobl Slc11a2 Cx3cl1 Plekhm3 Ptpn5 Cdk10 Fastkd5 Gatad1 Gcnt2 Hpca Msantd1 Coa8 Klf16 Prrt3 Ablim2 Vdr Gpr6 Tenm4 Asphd2 Myo18a H2bc21 Slc25a37 Baiap2 Msmo1 Ppp1r37
Elmo1 Tpst2 Rxrb Cldn10 Nutf2 Rasl11b Kmt5c Rasgef1b Ky Gpr158 Slc9a1 Serpine2 Pmepa1 Shisa7 Prkcb Pan2 Fam171a1 Adora2b Prss8 Tlk1 Myt1l Bcl11b Sorbs2 Ift27 Kcnip3
Nfx1 Dpep2 Prkcz Ttc8 Cdk5 Ankrd13b Ggnbp2 Tmem179 Arpp21 Smg5 Pwwp2b Tef Mapk8ip1 Araf Abcf1 Gsk3b Brms1 Usp2 Arg2 Smarcd3 Gnl1 Kcnd2 Plk2 Gas7 Ppp6r1
Gnb5 Gps1 Rilp Fjx1 Sec14l1 Pcdh17 Trnp1 Mdh1b Rgs12 Mzf1 Gucd1 Sema4a Fbf1 Rspo1 Spire1 Slc16a6 Oprd1 Necab1 Prkce Zp1 Nav1 Smad3 Tdrp Scn2b Fam241b
Fbln1 Atf6b Cep19 Mettl17 Fbxo32 Gria3 Rnf207 Atpaf2 Hacd2 Sox12 Nin Frat2 Rpl3l Inpp4a Cpne5 Mtor Emcn Scrn1 Abi3bp Kcnab1 Dock4 Pip5k1a Fam184b Dlgap4 Rasl10b
Abcc8 Vdac1 Ivns1abp Arhgap32 Chodl Ppp1r9b Pgls Col4a2 Wdr54 Tlnrd1 Sox21 Pdp1 Adam23 Klhl22 B4gat1 Ak8 Sorcs3 Rcan2 Chgb Sgip1 Ovgp1 Mprip Adam22 Rapgefl1 Pcsk9
Mdga2 Cplx2 Pnck Pbx1 Phactr1 Cyp46a1 Ppp2r5d Kcnj4 Rhbdf1 Slc18a3 Porcn Parp6 Drd1 Ngef Pitpnm2 Ccl25 Rgs4 Acta1 Nrarp Acvr2b Unc5a Cpne2 Arel1 Mknk2 Armc8
Arl3 Extl1 Reep1 Sfi1 Bcs1l Ramp1 Blvrb Gsta13 Nphp4 Hdlbp Nip7 Ido1 Cdk2ap1rt Actn4 Cacnb2 Bglap2 Mfge8 Cdc42ep3 Mocos Dbp Mlst8 Slmap Rab40c Scn4b Arl2bp
Ppp1r1a Msl1 Zmym3 Gtpbp3 Pja2 Sorcs2 Rangrf Mbp Rspo3 Cdk12 Usp12 Gprin3 Alkbh7 Gdnf Pitpnm3 Fam131b Dnajc2 Erlin1 Lzts3 Smarcd1 P4ha1 Bcan Shfl Cygb Gfus
Tuba4a Brk1 Rtn2 Rgs14 Il33 Sema6b Nhp2 Igsf21 Sfxn1 Klhdc4 Hras Rfx2 Tmprss9 Slc25a25 Mgp Agap2 Ints9 Pcdhb16 Cdk8 Krt9 Por Lmo3 Gpcpd1 Dgkh Gnb2
Krt25 Prkch Map3k14 Gzmm Nptx1 Pptc7 Liph Igsf9 Camk4 Gnao1 Lrrc1 Otud7a Khk Pdpk1 Srf Iqsec2 Plvap Slc1a2 Tsc22d1 Kctd6 Hdac5 Mlf2 Sbno1 Insig1 Aff4
Cacna2d3 Primpol Pde4dip Fscn1 Ccm2 Rap1gap Rps6ka5 Crtc1 Mtx1 Tpm2 Chchd5 Lingo1 Rasgrp1 Ano2 Chst1 Syt12 Rasl10a P3h3 Rgs7bp Prkg2 Cdh13 Kcnq2 Tatdn2 Atl2 Mark2
Rgs7 Epor Bag4 Sgtb Elapor1 Acy1 Tctn3 Ppp1r16a Dlgap3 Clcn2 Mpp3 Map3k12 Tceal3 Ntm Pcsk2 Sec14l3 Ppm1d Kazn Sipa1l1 Tmem138 Shc3 Hes5 Sptb Pbx2 Rad9b
Cd4 Igf2bp2 Sppl2b Shh Arrb1 Camkk1 Acbd4 Tmem201 Slc8a3 Nos3 Atp2b2 Drosha Cpne9 Dym Anks3 Homer1 Csnk1g2 St3gal5 Arhgap20 Adap1 Ddit3 Tmem38a Dlg4 Fbxo31 Dab1
Rerg Klk6 Akap1 Dnajc10 Rbbp7 Ap2a2 Tmem143 Ppargc1b Mxra8 Hrh3 Akt3 Cpne4 Mis18a Fam168b Setd1a Cacnb3 Inf2 Lrrc20 Kcnmb4 Npy5r Otx1 Kcnh3 Ldah Txnl4a Kcnc1
Prima1 Asphd1 Tmem158 Pik3r2 Cldn23 Rgcc Immp2l Dpp9 Ubqln4 Senp5 Odf4 Rin1 Top3b Kcnk13 Mgat4b Rfc5 Ptpn11 Ttll11 Htr1b Mrm1 Popdc3 Id1 Cd47 Hey1 Hid1
Flrt3 Akap9 Fbxo16 Csnk1d Rab13 Timm44 Usp16 Cnih2 Nop9 Cnr1 Rnf8 Gpr3 Stx8 Lmo2 Sh3bgrl3 Klf9 Syne1 Ttyh3 Kcns2 Negr1 Dync2i2 Abcc12 Tbc1d10c Gpr139 Plekha8
Dact2 Osbp2 Plxnd1 Itga5 Siva1 Mgat5b Kcnh1 Syndig1l Cadm3 Dusp14 Ell Fam98c Sptbn2 Wnk4 Alk Prxl2b Ctxn1 Slc40a1 Lrp4 Coro2b Pkd2l1 Rasgef1c Slc10a4 Acly Itsn1
Cacng2 Tsga10 Foxo1 Rep15 Dclk1 Smyd5 Celf1 Srebf2 Cdh4 Septin5 Mme Rarb Mak Stard10 Naxd Tspan7 Npas2 Spred2 Kif5c Dmwd Nr1d1 Kcnq5 Trit1 Slc35b3 Ttyh1
Tpst1 Zdhhc13 Pde2a Cnst Tmem53 Rhot2 Rapgef1 Nedd4 Camkv Nrep Dhx35 Drd2 Dgat2 Avpi1 Tnfrsf4 Them6 Top1mt Tmem121b Gpr12 Exosc4 Lpcat4 Rundc1 Gdf10 Adck1 Sox18
St8sia2 Sgk3 Nedd9 Gng7 Ackr2 Dmtf1 Rgl2 Tmem223 Ephb1 H2bc6 Tmem107 Crhbp Rpl38 Epop Plekha5 Man2a2 Nlrx1 Cdh7 Tfb2m Brwd1 Insl6 Dpysl5 Erf Rgs9 Caln1
Fbxw5 Armc9 Rab15 Ruvbl1 Tmco6 Scmh1 Krt10 Synrg Pradc1 Trpc3 Dcph1 Tpbg Fkbp2 Hebp1 Rnf103 Fstl4 Mapk9 Ap3b1 Ephx1 Cops7a Parp1 Ppp3r1 Ppp1ca Ssbp4 Xkrx
Adra2c Smim7 Rbmx Chmp1b Adora2a Entpd6 Rcl1 Cacng3 Ciart Slc25a33 Pcnx2 Upb1 Mien1 Clptm1 Srm Gpr153 Fam117a Camkk2 Brinp1 Tiam1 Nectin3 Sbsn Pard6a Neto1 Dmtn
Grin1 Rpgrip1l Sntb2 Vti1a Rps6kl1 Tomm6 Mas1 Itpr1 Ccno Mmd2 Sh3rf3 Vps37b Gfod1 Tle1 Slc17a8 Ghr Grik5 Josd1 Timp3 Bsph1 Npy Smyd3 Clspn Syne4 Gtf3c4
Asb2 Acbd6 Mtcl1 Enc1 Kcnip2 Ppp4r4 Ippk Id3 Alkbh3 Rreb1 Fam78a Tdg Bag5 Rmnd5b Rfng Plxna2 Igfbp4 Dhdh Nnat Ezh2 Dguok Rundc3a Madd Arhgef2 Fblim1
Dgkg Snrnp35 Auts2 Gpx6 Ttl Sntg2 Brdt Lmtk2 Tufm Tmem114 Grm8 Med8 Hecw2 Atp2b1 Dctn3 Ap1s1 Lamb3 Inha Tmem134 Csdc2 Spata2l Nomo1 Septin3 Pde10a Exosc10
Ptpru Lrrtm1 Zmynd8 Gipc2 Gripap1 Mib1 Nsun2 Edem2 Gabrd Tmod2 Acvrl1 Hbegf Nat1 Mylk Nr2f6 Dgkb Ppfia3 Rrp12 Alpl Ttc4 Rps6ka4 Actl6b Agfg2 Adcy2 Ebna1bp2
Dtnb Lpl Camk1d Gimap1 Igbp1 Nat14 Lgi2 Rhobtb2 Tmem94 Ubap2l Trim72 Csrnp3 Rbck1 Zfpm1 Abcc10 Lrp12 Ubxn6 Slc25a1 Ryr1 Slc6a6 Thsd4 Phf24 Hemk2 Emc3 Mcts1
Zdhhc17 Usp28 Oprk1 Arhgap27 Kcnt1 Abitram Dclk3 Fam110b Gbx2 Wnt7b Ppp1r9a Radil Rab3d Wsb2 Ecel1 Kalrn Ncan Pex12 Ece1 Atf2 Phf7 Nrgn Git1 Sorl1 Tle2
Adgrb2 Ccdc181 Trmt10a Alg11 P2ry13 Pthlh Pld3 Asic1 Chat Etfrf1 Zfhx2 Ppp1r1b Vkorc1l1 Adamts16 Gpr27 Dctd Ptp4a2 Bloc1s1 Myrip Dusp1 Shf Clock Vezt Gatb Fktn
Lin54 Srrt Nacad Cdk19 Acat2 Sowahb Acvr1c Flrt1 Sema7a Repin1 Slc38a10 Cyrib Wwc1 Prrt1 Foxq1 Slc35f4 Pinlyp Raly Lars2 Fancd2 Napa Tle6 Kyat3 Pde4d Casd1
Fbxl15 Acan Ergic1 Foxp2 Ephb6 Plec Gba2 Pde1b Myo5a Tbc1d20 Vti1b Sh3rf2 Entpd2 Mmrn2 Cacna1h Scamp1 Ssbp3 Ctnnd2 Fgfr3 Insl5 Plxdc1 Rpap2 Zxdc Lynx1 Gp1bb
Dpcd Ddit4l Rabggta Otof Mgll Bola2 Tubb2b Cish Slc8a2 Dpm1 Cdin1 Bbc3 Brinp2 Trib3 Recql5 Kcnk2 Clip4 Gldc Prdm4 Ing2 Mapk4 Gria1 Rxrg Sez6 H2bc9
Traip Dlgap2 Tmem229b Cyb5d2 Heatr3 Numbl Loxl1 Actn2 Pou3f1 Itga9 Kdm3a Dlk2 C1qtnf12 Eml5 Tnnc1 Dgkz Alg3 E2f6 Pttg1ip Inhba Sirt7 Pou3f3 Strip2 Kdm4b Abcc9
Pcdhb18 Atxn1 Slc35f3 Foxp1

Set: Genes Down-Regulated In Expression In Striatum Of 7 Mon BACHD-deltaN17 HD Mice GSE64386
Study: GSE64386
